Gene list: diphemanil metilsulfate-1994
Species: Homo sapiens
Database: Enrichr library Old CMAP
Set type: genes differentially expressed after treatment with a drug or compound
Resource: http://www.broadinstitute.org/cmap/

Up-regulated or higher (100):
- NFYC (nuclear transcription factor Y subunit gamma)
- TRAF3IP2 (TRAF3 interacting protein 2)
- DTX4 (deltex E3 ubiquitin ligase 4)
- BSDC1 (BSD domain containing 1)
- CD300C (CD300c molecule)
- HLA-DMB (major histocompatibility complex, class II, DM beta)
- SLC8B1 (solute carrier family 8 member B1)
- PCIF1 (phosphorylated CTD interacting factor 1)
- SOCS5 (suppressor of cytokine signaling 5)
- PARP16 (poly(ADP-ribose) polymerase family member 16)
- CAMK2G (calcium/calmodulin dependent protein kinase II gamma)
- TMPO (thymopoietin)
- PLCD1 (phospholipase C delta 1)
- HMGB3P1 (high mobility group box 3 pseudogene 1)
- ENOX2 (ecto-NOX disulfide-thiol exchanger 2)
- ATG13 (autophagy related 13)
- SHC1 (SHC adaptor protein 1)
- MIA3 (MIA SH3 domain ER export factor 3)
- RBM34 (RNA binding motif protein 34)
- FSCN1 (fascin actin-bundling protein 1)
- ASIC1 (acid sensing ion channel subunit 1)
- MAST2 (microtubule associated serine/threonine kinase 2)
- JAK2 (Janus kinase 2)
- THTPA (thiamine triphosphatase)
- GGA2 (golgi associated, gamma adaptin ear containing, ARF binding protein 2)
- CUL3 (cullin 3)
- RAB8B (RAB8B, member RAS oncogene family)
- PABPN1 (poly(A) binding protein nuclear 1)
- EXOG (exo/endonuclease G)
- SLC35A5 (solute carrier family 35 member A5)
- DNAAF2 (dynein axonemal assembly factor 2)
- ZNF408 (zinc finger protein 408)
- KCTD3 (potassium channel tetramerization domain containing 3)
- USF2 (upstream transcription factor 2, c-fos interacting)
- BCL2L14 (BCL2 like 14)
- SMC2 (structural maintenance of chromosomes 2)
- KLF13 (KLF transcription factor 13)
- RNF13 (ring finger protein 13)
- ITSN1 (intersectin 1)
- SRCAP (Snf2 related CREBBP activator protein)
- MAPK8IP3 (mitogen-activated protein kinase 8 interacting protein 3)
- NUP160 (nucleoporin 160)
- PDCD4 (programmed cell death 4)
- WWC2 (WW and C2 domain containing 2)
- NNT (nicotinamide nucleotide transhydrogenase)
- FUT7 (fucosyltransferase 7)
- TFDP2 (transcription factor Dp-2)
- PPP1R2 (protein phosphatase 1 regulatory inhibitor subunit 2)
- TERF1 (telomeric repeat binding factor 1)
- MUM1
- STIP1 (stress induced phosphoprotein 1)
- GABPB1 (GA binding protein transcription factor subunit beta 1)
- ACOT11 (acyl-CoA thioesterase 11)
- CYLD (CYLD lysine 63 deubiquitinase)
- SPG7 (SPG7 matrix AAA peptidase subunit, paraplegin)
- MAP4K4 (mitogen-activated protein kinase kinase kinase kinase 4)
- SMC5 (structural maintenance of chromosomes 5)
- ARRB2 (arrestin beta 2)
- ANKRD17 (ankyrin repeat domain 17)
- RPAP2 (RNA polymerase II associated protein 2)
- ATP2C1 (ATPase secretory pathway Ca2+ transporting 1)
- NOP16 (NOP16 nucleolar protein)
- RRN3 (RNA polymerase I transcription factor RRN3)
- CLCN7 (Cl-/H+ antiporter 7)
- ALAD (aminolevulinate dehydratase)
- RHOT2 (ras homolog family member T2)
- TMEM38B (transmembrane protein 38B)
- HRH1 (histamine receptor H1)
- CEP70 (centrosomal protein 70)
- QTRT1 (queuine tRNA-ribosyltransferase catalytic subunit 1)
- KIF22 (kinesin family member 22)
- FSCN3 (fascin actin-bundling protein 3)
- RUSF1 (RUS family member 1)
- PAOX (polyamine oxidase)
- VEZF1 (vascular endothelial zinc finger 1)
- ITPR1 (inositol 1,4,5-trisphosphate receptor type 1)
- LY6E (lymphocyte antigen 6 family member E)
- CD82 (CD82 molecule)
- HIVEP3 (HIVEP zinc finger 3)
- LINC00339 (long independently transcribed non-coding RNA 339)
- CDK9 (cyclin dependent kinase 9)
- EDEM3 (ER degradation enhancing alpha-mannosidase like protein 3)
- PIAS4 (protein inhibitor of activated STAT 4)
- NFAT5 (nuclear factor of activated T cells 5)
- GRK3 (G protein-coupled receptor kinase 3)
- ENOSF1 (enolase superfamily member 1)
- CBX6 (chromobox 6)
- WHR1 (winged helix repair factor 1)
- DERL2 (derlin 2)
- SLC16A3 (solute carrier family 16 member 3)
- DUSP2 (dual specificity phosphatase 2)
- NAA35 (N-alpha-acetyltransferase 35, NatC auxiliary subunit)
- LENEP (lens epithelial protein)
- CALHM2 (calcium homeostasis modulator family member 2)
- NSD2 (nuclear receptor binding SET domain protein 2)
- ESRRA (estrogen related receptor alpha)
- FAM89B (family with sequence similarity 89 member B)
- ATM (ATM serine/threonine kinase)
- RHOV (ras homolog family member V)
- APAF1 (apoptotic peptidase activating factor 1)

Down-regulated or lower (100):
ACP2 ADM APH1A ARID5B ATAD2B BATF C11orf68 CD151 CD248 CEP170B CHRNB2 CHST5 CLDN15 DCLRE1B DECR2 DEF8 DGCR11 DIP2A DOK3 DPH2 DRD5 EMD FADS2 FHIP2B FN3KRP
G6PD GATAD2A GIT1 GJD2 GPR27 GTF3C5 GTPBP8 HIRA IGLL3P INO80D IRAK4 IRF2BP1 KCTD15 KRI1 LIMD2 LOC100288387 MACIR MAGOHB MCC MECR MFSD12 MTERF4 MTHFS MYL12A MYO5C
NEDD8 NHEJ1 OCEL1 P2RX4 PADI1 PCSK7 PEPD PIBF1 PIK3C2B PITPNM1 PMM1 PPP1R14D PPWD1 PTOV1 RAB11FIP5 RECQL4 RHPN1-AS1 RIC8A RPL23AP32 RPRD2 RTL10 SCN10A SELENOW SFMBT1 SHPK
SLC25A13 SLC31A2 SLC4A2 SLC7A7 SLCO4A1 SMYD5 SRRD STAC STARD8 TFAP4 TMEM186 TMEM53 TNKS2 TRAPPC14 TRAPPC6A TTI1 UNC93B1 USP6 WASHC3 WRN YARS2 ZKSCAN3 ZMYM3 ZNF14 ZNHIT2
